# CRCGN010_HEPG2_24H:G23

Organism: Homo sapiens
Source: Harmonizome dataset Carcinogenome Chemical Perturbation Carcinogenicity Signatures
Set type: small molecule perturbation
Association: gene-small molecule perturbation associations by differential expression of gene following small molecule perturbation
Measurement: gene expression by L1000 assay

pirinixic-acid 2.5 um perturbation at 24 h in HEPG2 (Carcinogenome)

Increased expression (25):
- PPARG (peroxisome proliferator activated receptor gamma)
- RELB (RELB proto-oncogene, NF-kB subunit)
- CHMP6 (charged multivesicular body protein 6)
- CSK (C-terminal Src kinase)
- ABHD6 (abhydrolase domain containing 6, acylglycerol lipase)
- EPHB2 (EPH receptor B2)
- CTSL (cathepsin L)
- DYNLT3 (dynein light chain Tctex-type 3)
- PLSCR1 (phospholipid scramblase 1)
- AMDHD2 (amidohydrolase domain containing 2)
- ADO (2-aminoethanethiol dioxygenase)
- INPP4B (inositol polyphosphate-4-phosphatase type II B)
- KCNK1 (potassium two pore domain channel subfamily K member 1)
- MAP7 (microtubule associated protein 7)
- RRS1 (regulator of ribosome synthesis 1)
- NFATC4 (nuclear factor of activated T cells 4)
- BAMBI (BMP and activin membrane bound inhibitor)
- NOSIP (nitric oxide synthase interacting protein)
- VGLL4 (vestigial like family member 4)
- ADGRG1 (adhesion G protein-coupled receptor G1)
- PHKA1 (phosphorylase kinase regulatory subunit alpha 1)
- CXCL2 (C-X-C motif chemokine ligand 2)
- FZD7 (frizzled class receptor 7)
- SOCS2 (suppressor of cytokine signaling 2)
- LPAR2 (lysophosphatidic acid receptor 2)

Decreased expression (29):
ZNF586, HMGCS1, NRIP1, NT5DC2, CNDP2, TM9SF3, TARBP1, DNM1L, CCNB2, PCNA, SESN1, LDHD, HSPB1, STUB1, NISCH, PPP2R3C, HERPUD1, PRPF4, TLCD3A, OXA1L, PLEKHJ1, KDM3A, ZW10, MAP4K4, TLR4,
NEFM, DDAH1, ATP6V1D, STMN1
